Gene list: Usp25 Followed Two-Day Water GSE136727 1
Species: Mus musculus
Database: Enrichr library RNAseq Automatic GEO Signatures Mouse
Study: GSE136727
Set type: genes differentially expressed between conditions of a GEO RNA-seq study

Up-regulated or higher (250):
Gm4294, GM20390, Gpx2, Rps6-ps4, Gm6158, Tpm2, Siva1, Stc2, Srp9, Dnajc22, Sigirr, Kpna2, St8sia6, Areg, Tspan1, Tm4sf1, S100a14, Arhgef16, Pard6b, Fbp2, Sdcbp2, Bok, Mthfd2, Krt19, Paqr8,
Zfp637, Rbbp7, Gkn1, Sfta2, Fbln2, Kif23, Tspan8, Tcea3, Gm14687, Tmprss2, Tcp1, Tns4, Pcsk6, Sytl2, Zfp57, Tsc22d1, Ahcy, Btbd3, Pdlim1, Ckmt1, Magi1, Gcnt3, Ccdc80, Gzme, Qtrt2,
Krt87, Atg9b, Rap1gap, Msln, Gsta4, Atp2c2, Pi4k2b, Pdgfa, Gsta1, Crls1, Krtcap3, Lmo7, Bmp4, Cd320, Pxdc1, Otop3, Tent5b, Dhx40, GM42742, Cystm1, Fam174b, Cxcl15, Fhl2, Gm10163, Mcpt2,
Crb3, Fxyd3, Phf5a, Tmem252, Ca9, Rab25, Fdx1, Foxq1, Ror2, Fst, Bspry, Il33, Smagp, Clu, Sgsm3, Gclc, Akr1b8, Mettl26, Nradd, Pcdh1, Angptl2, Rnf217, Tgm1, Nectin2, Spry2,
Atp7b, Gm5851, Gm8783, Me1, Gkn2, Pgp, Gm13234, Gm7206, Col1a2, Gm12896, Col18a1, Slc35g2, Pawr, Flnb, Gm12479, Ahcyl2, Cmss1, Elf3, Sfn, Ppdpf, Tyro3, Lamc2, Mmp23, Ppcs, Pmepa1,
Pbp2, Snrpe, Dynll1, Mab21l4, Gna14, Prxl2a, Krt8, Suox, Dmbt1, Mtcl1, Avpi1, Ttll7, Tmprss4, Katnbl1, Tmem98, Eps8l3, Krt18, Hnf4a, Ckb, Usp10, Sftpb, Jmjd7, Irx3, Gm7887, Pls1,
Hid1, Fam221b, Tnfaip8l1, Trmt112-ps2, Mcm6, Chrnb1, Gm19013, Fam162a, F2rl1, Ephb3, Gata6, Ociad2, Mucl3, Aldh1a3, Prss8, Sae1, Tpm1, Rasef, Tacc2, Kti12, Atp1b1, Pyurf, Rhpn2, Cldn2, Vill,
Porcn, Cdc42ep5, Far1, Spint2, Epcam, Prr15l, Ccl7, Gm4913, Plek2, Hmga2, Gm15801, Efemp1, Rhof, Cldn7, Mcpt8, Tnfrsf23, Cxadr, Hspa1b, S100a16, Gstk1, Lgals4, Foxa2, Prap1, Kcnn4, Nnmt,
Nckap1, Lurap1l, Igsf5, Lgalsl, Rdh10, Ttc9, Alox15, Krt23, Gm7334, Ctse, Rbp1, Cd55, Anxa10, Smpd3, Baiap2l1, Syt8, Erln, Ly6d, Sack1e, Fgf1, Endod1, Plpp2, Mmp13, Mcpt1, Traf4,
Grb7, Capn5, AA986860, Pdgfb, Eva1a, Tspan15, Stard10, Gm13835, Best1, Mgl2, Hmgb3, Eef1g, Pafah1b3, Tff1, Plcd3, Epha2, Shf, Gtpbp6, Tmem125, Crlf1, Wnt7a, Lrfn4, Krt7, Tmem254, Cblc

Down-regulated or lower (250):
6430548M08Rik, Abr, Abtb1, Acsl1, Adamtsl4, Adgre1, Aff1, Agap1, AI607873, Akap12, Akna, Ambra1, Ampd3, Ankrd44, Apbb1ip, Apobr, Arap1, Arhgap24, Arhgap30, Arhgef3, Atf6, Atxn1l, Bak1, Bst1, Btg3,
C1rl, Cbr2, Ccbe1, Cd180, Cd300lb, Cd300ld, Cd300lf, Cd37, Cited2, Clcn7, Clec12a, Clec5a, Cln3, Cln5, Cped1, Csf2rb2, Csrnp1, Cxcl10, Cyp2f2, Cyren, Dgkz, Dhx58, Dock10, Edn1, Elf4,
Emilin2, Epc1, Epsti1, Evi2b, Fcgr3, Fcgr4, Fes, Fgr, Filip1l, Fkbp15, Flt3l, Fmnl1, Fnip2, Furin, Gadd45b, Gbp2, Gbp7, Gbp9, Gcc1, Gla, Gm15501, Gm20431, Gm45140, Gnaz, Gns,
Golga5, Gp2, Gpatch8, Grina, Gvin1, Gvin3, H2-Q10, H2-Q5, H2-Q6, H2-T22, Hck, Hivep1, Hk3, Idua, Ifih1, Igsf6, Il10ra, Il10rb, Il15ra, Il16, Inpp5d, Iqsec1, Irf1, Irf2, Irf8,
Irgm2, Itpkb, Itpr2, Itsn2, Kdm6b, Kif21b, Kmt2e, Lacc1, Lair1, Lcp2, Lilrb4a, Lilrb4b, Lrch1, Lrrc25, Lyst, Map3k3, Map3k8, Marchf1, Mboat7, Mctp1, Med12, Mideas, Mocs1, Mthfsl, Mylip,
Myrip, Naip2, Ncf1, Ncf4, Nckap1l, Nek6, Nfkbid, Nlrc5, Notch1, Npc1, Nrp2, Ntrk2, Numb, Optn, Orai2, P2ry12, P2ry13, P2ry2, Pag1, Parp12, Parp9, Pcnx1, Pde1b, Per1, Phospho1,
Pi4ka, Pid1, Pik3ap1, Pik3cd, Pip5k1c, Pira1, Pirb, Plekhg1, Plekhm3, Plekho2, Plk2, Plpp1, Pnpla7, Ppp1r15a, Prkcd, Psd4, Psmb8, Psmb9, Psme2b, Ptk2b, Ptpn23, Ptpn6, R3hdm2, Rac2, Rapgef1,
Rasa3, Rasa4, Rasd1, Rasgrp4, Rgl1, Rhog, Ripk1, Rps6ka2, Rubcnl, Samd9l, Samhd1, Sbno2, Selplg, Sgpl1, Sh2b2, Sh3bp5, Slc15a3, Slc23a2, Slc31a2, Slc35a5, Slc38a12, Slc43a2, Slc43a3, Slc49a3, Slc7a2,
Slc7a8, Slfn5, Slpi, Snai1, Socs3, Xdh, Sp110, Spsb4, Stat2, Stat6, Stk10, Stxbp5, Supt20, Susd6, Syk, Syne1, Tap1, Tap2, Tapbpl, Tasl2, Tbc1d2b, Tgm2, Tlr7, Tmed2b, Tnf,
Tnfaip3, Tnfrsf1b, Tor3a, Trafd1, Trex1, Trim30d, Trpv4, Tsc1, Uba7, Usb1, Usp25, Vav1, Was, Wdfy3, Wipf1, Wwp2, Xylt1, Zbtb21, Zbtb22, Zeb1, Zeb2, Zfp142, Zfp869, Zmiz1, Znf41-ps
